# BRD-A10523515_HY-11000_SKB_24.0_h_10.0_um

Organism: Homo sapiens
Source: Harmonizome dataset LINCS L1000 CMAP Signatures of Differentially Expressed Genes for Small Molecules
Set type: small molecule perturbation
Association: gene-small molecule associations by differential expression of gene following small molecule perturbation
Measurement: gene expression by L1000 assay

Increased expression (29):
ACKR1 IMPA2 MSX1 RAD23B TMED3 SERPINE2 CST3 IGFBP6 TXNIP AHNAK IFITM1 RRAGD C1R DDIT4 TFPI ST3GAL5 SRSF5 NPC2 CD59 PURA C1S IFITM2 SRPX ID1 HOXC6
LEPR CCL18 CFD QDPR

Decreased expression (13):
1060P11.3, AMIGO2, BTG3, CD200, CXADR, GUCY1A1, IGFBP3, MSMB, NXN, PTGER3, SOX11, THBS1, TMSB15A
